# CPC006 MCF7 24H-chr 2797-80.0

Organism: Homo sapiens
Source: Enrichr library LINCS L1000 Chem Pert
Set type: genes differentially expressed after treatment with a drug or compound
Resource: https://clue.io/

Up-regulated or higher (222):
AAMDC AASS ABCA5 ABCF2 ACADL ACAN ACAP1 ACTG1 ADAM11 ADAM28 ADCY2 ADCYAP1 ADH5 AK2 AKIRIN2-AS1 AKR1A1 ALDH3A2 ALDOB AMACR AMPD3 AMZ2 ANKRD17 ANP32A AP2S1 APBB2
APEH APOE APOO ARHGEF10 ARHGEF3 ARID1A ARID5A ARID5B ARIH2 ASB4 ASMTL ASRGL1 ATP2B1 ATRAID BAHCC1 BDKRB2 BHLHE40 BUB1 C11ORF48 C11orf71 C2CD2L C2CD5 C2orf68 C5 CA14
CACNA1A CACNG4 CACNG5 CBLL1 CBX4 CCL18 CCL25 CCNG2 CCR9 CD244 CDC42EP1 CDC42EP4 CDH10 CDH15 CDH3 CDHR1 CENPI CEP104 CEP76 CFAP68 CFH CHRNA9 CHRNG CKB CNR1
COBL COL4A3 COL8A2 COPZ2 COX16 CPD CPNE6 CRCP CRHR1 CRHR2 CRLF2 CROCC CRTC1 CRTC3 CRY2 CSN1S1 CSPG5 CTBP1 CTNS CYLD CYP2W1 DCAF10 DCTD DICER1 DLGAP2
DNAH6 DNAI2 DNAJB4 DNTTIP2 DPM2 DTL DUX1 DYNLT1 EDA EHD2 EI24 EIF4B EIF5B ELF5 ELP3 EPOR ERLIN1 ESR1 ETV2 EXOSC7 FAM13B FBLN1 FBXL12 FCER1G FERRY3
FGF12 FLJ42627 FOXC2 FOXRED2 G3BP1 GABRB3 GOLPH3L GPC1 GPR137 GREM2 GRID2 GYG2 GZMA HCRT HDGFL3 HEMK1 HEY1 HFE HIC2 HIGD1B HIGD2A HLF HMX1 HNF4G HNRNPA0
HSD17B11 HSPA13 IKBKB IKBKE IL4R ILK INVS IRS4 ITPR1 JPT2 JUN KANSL1L KAT7 KCNF1 KCNN1 KHDRBS3 KIF18B KRT5 LAP3 MAIP1 MAU2 MCM3 MVB12B NPM1 NUCB1
NUSAP1 OTULINL PAX4 PCM1 PLCE1 PLEC PLXNA1 PNP POU5F1P4 PPARG PPFIBP1 PPM1H PRCP PRKAG2 PRY PSIP1 PTK2B PUDP PWP1 RAD50 REEP5 REG1CP RNF34 RRP8 SFN
SH3BP5 SLC25A13 SLC27A3 SNCA SORBS3 SPACA9 STEAP1B STX1A STXBP2 SYK SYNGR3 TAF1A TAF4 TLCD3A TRIM13 TSEN2 UBE2C UBQLN2 URI1 USP14 VPS26C XPNPEP1

Down-regulated or lower (173):
AAK1, AAMP, ADAM3A, ADH5, AFF1, AGBL3, ALDH9A1, ALDOA, ALOXE3, ALPK3, ALX4, AMD1, AMH, ANKRD13C-DT, ANO10, APP, ARL1, ARNT, ASB8, ATF3, ATF7IP, ATXN7L1, BBS10, BCAR3, BCL6,
BMAL1, C14orf93, C22orf31, CACNG1, CACNG2, CAPN9, CASK, CASP10, CASQ2, CCDC91, CCL18, CCL8, CCT3, CCT5, CCT7, CD164, CDC16, CDC20, CDHR5, CEACAM7, CEBPA, CENPA, CFLAR, CHAD, CHI3L1,
CLEC1B, CLEC5A, CLIC4, CLPP, CLSTN1, CLSTN3, CMA1, CNOT3, CNOT4, CNOT8, COCH, COL18A1, COPB2, CPNE3, CREBBP, CTNNA1, CTSD, CYLD, DAPK2, DAPK3, DCAF16, DCAKD, DFFB, DIO2, DLK2,
DNAJA2, DNASE2, DRD1, DSP, DTX2, DUSP7, DYRK1B, EED, EFCAB14, EGOT, ELP5, EPB41L2, EPB41L4B, ERN1, ESYT1, ETAA1, FAM174B, FAM53B, FBN2, FBXW4P1, FLAD1, FLJ11292, FOLH1, FUT2, GABBR1,
GABPB1, GAS7, GFPT1, GNG12, GNPAT, GPD2, GPRC5B, GPX7, GRIN1, GUCY1A2, GZMK, H2AC4, H2AC6, HFE, HIF1A, HOXD10, HTR5A, IFI44L, IGF2R, IKBKB, IKBKE, IL1R1, ILF2, KLHL22, KSR1,
KYAT3, LAMA3, LRCH1, LRRC41, MAP4K4, MAPK9, MEST, MINDY1, MPP3, MSH6, NALF2, NIBAN1, NMRK1, NPEPL1, NRSN2, NRTN, NUP133, OPRM1, PAK4, PCM1, PEX11A, PHGDH, PKIG, PLEKHJ1, PTK2,
PTPRC, RADX, RETREG2, RPS6, RPS6KA1, SACK1E, SHLD2, SMARCC1, SRC, TCFL5, TDRD3, TEDC2, TGFBR2, TIMM17B, TOR1A, TRAM2, TRAPPC6A, TSPAN3, WHRN, WIPF2, ZDHHC6, ZNF274, ZNF329
